Gene set: Monocrotaline_NCI-H596
Species: Homo sapiens
Database: Harmonizome dataset Tahoe Therapeutics Tahoe 100M Perturbation Atlas
Description: Monocrotaline perturbation in NCI-H596 cell line (Tahoe Therapeutics)
Set type: drug perturbation
Association: gene-drug perturbation associations by differential expression of gene following drug perturbation
Measurement: gene expression by RNA-seq

Increased expression (69):
RPL23 RPS6 DTNA RPLP1 TMSB10 LDHA RPL26 RPS3 TPT1 FTL GRB10 ACTG1 RPL37A RPS8 RPL27A HSP90AB1 GNAS PSD3 PLOD2 RTN4 FNDC3B ELL2 PDE10A CCNY RACK1
MACF1 RPL35A SETD5 HNRNPH1 RPL36 NAP1L1 ANKRD12 CTNNA1 KANSL1 PGK1 B2M USP34 EGFR P4HA1 ARID2 NAMPT AGAP1 THSD4 SEPTIN7 KMT2E RPS27A MYO10 RPL5 PDE4D SLC38A1
JARID2 RAB7A PRKCA ZFAND3 SERPINE1 MSI2 BIRC6 MMAB CD55 KDM3A ERO1A LMO7 MAP4K4 MYOF ANXA2 RPS17 TTC3 MCL1 ATP2B1

Decreased expression (74):
CXCL8, NDRG1, HMGA2, HSPA5, GOLGB1, RABGEF1, PTK2, RORA, PEG10, FN1, UBR5, ZSWIM6, SGIP1, ARRDC3, ERRFI1, ANKRD17, CAMTA1, ATP11A, HSP90B1, ATXN1, SMYD3, KCNMA1, EIF1, DST, GPC6,
PKM, HERC4, TXNRD1, GOLGA4, TRIO, FMNL2, WSB1, EXT1, STC1, VCL, SLTM, LRRFIP1, CALD1, RICTOR, NALF1, ZNF292, PTMA, MYCBP2, HSP90AA1, GAPDH, JMJD1C, VIM, RPL11, RPL12, MT2A,
ZBTB20, HNRNPC, GBE1, PABPC1, DSCAM, HNRNPA2B1, AKAP9, RBPJ, GCLC, ITGA6, AKAP12, CD44, KTN1, ANKHD1, HNRNPU, NPAS2, SERPINE2, ENO1, ARID4B, AFF4, PRRC2C, ASPH, LPP, ROBO2
